GSE118548 1 V 2 TRAMETINIB HUMAN
Homo sapiens, Enrichr library RummaGEO DrugPerturbations 2025

Study: GSE118548
Set type: genes differentially expressed after treatment with a drug or compound
Resource: https://rummageo.com/

Up-regulated or higher (1887):
AACS, AAK1, AAMDC, ABAT, ABCA5, ABCA7, ABCB1, ABCB9, ABCC10, ABCC3, ABCD3, ABCG1, ABHD11, ABHD12, ABHD14B, ABHD15, ABHD3, ABHD4, ABI1, ABLIM2, ABRAXAS1, ABTB1, ABTB2, ABTB3, ACACB,
ACAD10, ACAD8, ACADSB, ACADVL, ACAP2, ACBD7, ACER3, ACO1, ACOX1, ACSF2, ACSL1, ACSL3, ACSS2, ACTG1, ACTN4, ACTR1B, ACTR2, ACVR1, ADAM10, ADAM15, ADAM22, ADARB1, ADAT1, ADCK5, ADD3,
ADGRE5, ADI1, ADIPOR2, ADM, AFAP1, AFDN, AFF1, AFF4, AGL, AGO1, AGO3, AGTPBP1, AHCYL1, AHI1, AHNAK, AHNAK2, AHR, AIDA, AK1, AK3, AKAP13, AKR7A2, ALAD, ALAS1, ALCAM,
ALDH16A1, ALDH3A2, ALDH3B1, ALDH4A1, ALDH6A1, ALDH7A1, ALDOC, ALG6, ALS2, AMFR, AMN1, AMOT, AMOTL2, ANAPC16, ANKH, ANKHD1-EIF4EBP3, ANKMY2, ANKRD1, ANKRD13A, ANKRD26, ANKRD50, ANO10, ANXA11, ANXA2, ANXA5,
ANXA7, AP1G2, AP1S3, AP2M1, APAF1, APBB2, APLF, APLP2, APMAP, APP, ARF4, ARFGAP3, ARHGAP12, ARHGAP17, ARHGAP26, ARHGAP29, ARHGAP5, ARHGEF12, ARHGEF18, ARHGEF26, ARL13B, ARL15, ARL2BP, ARL3, ARL4A,
ARL4C, ARL6IP1, ARMH4, ARPC1B, ARPC5, ARRDC1, ARRDC3, ARRDC4, ARSD, ARVCF, ASAH1, ASAP2, ASCC1, ASMTL, ASNS, ASPH, ASS1, ATF3, ATF7, ATF7IP, ATF7IP2, ATG2A, ATM, ATMIN, ATOSA,
ATP11B, ATP1A3, ATP1B1, ATP1B3, ATP2A3, ATP2B1, ATP2B4, ATP6AP2, ATP6V0A1, ATP6V0C, ATP6V0D1, ATP6V1A, ATP6V1C2, ATP6V1D, ATP8A1, ATRN, ATXN1, ATXN7L3B, AUTS2, AXIN2, B2M, B3GAT3, B3GNT2, B4GALNT3, B4GALT1,
B4GALT4, BACC1, BACE1, BAG3, BAIAP2, BAIAP2L1, BAIAP3, BAMBI, BBLN, BBS10, BBS12, BBS2, BBS4, BBS7, BCAP29, BCKDHB, BCL2L11, BCL6, BCLAF3, BCORL1, BECN1, BEND6, BEST1, BICDL1, BLVRA,
BMF, BMP2K, BMP7, BMP8B, BMPR2, BNIP3, BNIP3L, BNIP5, BPHL, BRCC3, BRD2, BRIP1, BSCL2, BSG, BTG1, BTG2, C11orf71, C14orf132, C1orf115, C1orf226, C1QL1, C2orf68, C5orf24, C6orf132, C6orf62,
C6orf89, C9orf78, CABIN1, CACFD1, CADM1, CADM4, CALCOCO1, CALM1, CAMSAP2, CAPN5, CAPNS1, CAPRIN2, CARHSP1, CASK, CASP3, CASTOR2, CAVIN1, CBFA2T2, CBX4, CBX5, CCDC112, CCDC126, CCDC186, CCDC69, CCDC71,
CCDC82, CCDC85B, CCDC92, CCDC93, CCN2, CCND1, CCNDBP1, CCNG2, CCNI, CCNYL1, CCPG1, CCS, CCSER2, CD151, CD177, CD24, CD44, CD55, CD59, CD82, CDC42BPB, CDC42BPG, CDC42EP2, CDC42EP3, CDC50A,
CDCP1, CDH15, CDH24, CDHR5, CDIPT, CDK19, CDKL5, CDKN2B, CDKN2D, CDPF1, CDR2, CDYL2, CEMIP2, CEP104, CEP170B, CEP19, CEP250, CEP290, CEP350, CEP63, CEP78, CERS6, CETN2, CFAP184, CGGBP1,
CGN, CHAF1B, CHAMP1, CHCHD7, CHMP1B, CHMP4B, CHMP7, CHORDC1, CHPF, CHPF2, CHRM3, CHRNA5, CHTF8, CHTOP, CIB1, CIRBP, CITED2, CITED4, CLCC1, CLDN3, CLDN4, CLDN7, CLDN9, CLIC4, CLIP1,
CLIP2, CLN5, CLSTN1, CLTCL1, CLU, CLYBL, CMTM6, CNBD2, CNFN, CNKSR3, CNN3, CNNM4, CNPY4, COBL, COLEC11, COPB1, COPB2, COPG2, COQ2, CORO1C, CPEB2, CPEB4, CPLANE1, CPM, CPNE1,
CPNE3, CPPED1, CPT2, CREB3L2, CREBL2, CREG1, CRIM1, CRISPLD2, CRTAC1, CRYBG2, CRYBG3, CRYL1, CRYM, CSNK1G3, CSRNP1, CSRNP2, CSRP1, CSRP2, CSTB, CTBS, CTNNA1, CTNNAL1, CTNNB1, CTNNBIP1, CTR9,
CTSA, CTSB, CTSD, CTSL, CTSV, CUL7, CUL9, CXADR, CYB5R1, CYB5R3, CYB5R4, CYP1A1, CYP1B1, CYP20A1, CYP2S1, CYP2U1, CYP4F11, CYSTM1, CYTH2, CYTH3, CZIB, DAG1, DBI, DCBLD1, DCXR,
DDAH2, DDIT4, DDRGK1, DEGS1, DEGS2, DENND10, DENND4C, DENND5A, DEPDC7, DGAT1, DGCR2, DGCR6L, DGKQ, DHFR, DHRS12, DHRS2, DHX29, DHX36, DLGAP4, DMTF1, DMXL1, DMXL2, DNAAF3, DNAH3, DNAJB1,
DNAJB2, DNAJB4, DNAJC1, DNAJC9, DNASE1, DNM3, DNMT3B, DNPEP, DOCK4, DOCK5, DOCK9, DOK4, DOP1B, DPP3, DPP4, DPY19L1, DPYSL2, DPYSL3, DRC10, DSPP, DST, DSTN, DUSP12, DUSP18, DUSP4,
DYNC1H1, DYNLL2, DYNLRB1, DYNLT1, DYNLT3, DZIP3, ECE1, ECI1, EDN1, EEF1D, EEF2, EEF2K, EEIG1, EEIG2, EFL1, EFNA4, EFNB2, EGFL7, EGFR, EGLN1, EGR1, EHD1, EHD2, EHD4, EHHADH,
EID1, EIF1, EIF2AK1, EIF4A2, EIF4A3, EIF4EBP2, EIF4G2, EIF5A2, ELF3, ELL2, ELMO2, ELOF1, ELOVL7, EMC10, EMP1, ENDOD1, ENO2, ENPP1, ENPP5, ENSA, ENTPD7, ENY2, EPAS1, EPDR1, EPG5,
EPHB3, EPHX1, EPHX2, EPM2AIP1, EPOR, EPPK1, EPS8L2, ERBB2, ERC2, ERCC1, ERCC6, ERCC6L2, ERP29, ERV3-1, ESPN, ESYT1, ESYT2, ETFDH, ETFRF1, ETHE1, ETV5, EVI5, EXOC6, EXOC6B, EXOC8,
EXT2, EZR, F11R, F8A1, F8A2, F8A3, FA2H, FADS2, FAM107B, FAM111A, FAM111B, FAM120AOS, FAM120B, FAM13B, FAM149B1, FAM161B, FAM177A1, FAM220A, FAM222A, FAM234A, FAM241A, FAM3C, FAM53C, FAM89B, FAN1,
FANCF, FARP1, FARP2, FAT1, FBXO21, FBXO33, FBXO41, FBXW5, FDFT1, FER, FGD6, FGFR3, FHIP1A, FILIP1L, FKBP5, FLNA, FLNB, FN3KRP, FNBP1, FNBP1L, FNIP1, FOCAD, FOS, FOSL2, FOXD1,
FOXO3, FOXP4, FOXQ1, FOXRED2, FRMD5, FRMD8, FSCN1, FSTL3, FTH1, FTL, FUCA1, FUNDC2, FXR1, FYN, FYTTD1, FZD1, FZD7, FZD9, FZR1, G3BP1, G3BP2, GABARAPL1, GABRP, GADD45A, GADD45B,
GALNT1, GALNT10, GALNT2, GALT, GAN, GAPDH, GAREM1, GARIN5A, GARRE1, GBA2, GBP2, GCA, GCC1, GCC2, GCDH, GCFC2, GCH1, GCHFR, GCLC, GDE1, GDF11, GDI1, GDPD5, GET4, GFPT1,
GIGYF2, GIT1, GJA3, GJB4, GKAP1, GLB1, GLCCI1, GLCE, GLG1, GLS2, GLUL, GLYAT, GM2A, GMNN, GNA12, GNAI2, GNAS, GNB2, GNB5, GNPTAB, GNPTG, GNS, GOLGA6L9, GOLGB1, GOLIM4,
GOLM2, GOLPH3L, GOPC, GPC1, GPR153, GPRC5A, GPRIN1, GPS2, GPX4, GRB10, GRB2, GRHL1, GRID1, GRK5, GRN, GSK3B, GSN, GSTK1, GSTM3, GSTT1, GSTZ1, GTF2A1, GTF2B, GTF3C1, GVQW3,
GXYLT1, GXYLT2, GZF1, H1-0, H1-10, H1-2, H2AC11, H2AC6, H2AJ, H2AZ2, H2BC12, H2BC21, H2BC4, H2BC5, H3-3B, H3C13, H3C7, H4C15, H6PD, HAAO, HABP4, HACD2, HADHB, HAPSTR1, HAUS3,
HBEGF, HDAC5, HDAC6, HEATR5A, HEATR5B, HECTD4, HEG1, HERC1, HES2, HES6, HEXB, HEXIM1, HGSNAT, HHLA1, HIBADH, HIF1A, HIF1AN, HIGD1A, HIP1R, HLA-A, HLA-E, HLTF, HMGB3, HMGCL, HMGN1,
HMOX1, HMOX2, HNRNPH2, HNRNPLL, HNRNPU, HOMER2, HOOK3, HOXA13, HOXB6, HOXB7, HOXB8, HOXB9, HP1BP3, HPCAL1, HPCAL4, HRNR, HSD17B12, HSD17B4, HSDL1, HSP90AA1, HSP90B1, HSPA12A, HSPA1B, HUWE1, HYCC1,
HYOU1, ID1, ID2, IDH1, IDI1, IDS, IER2, IER3, IER5, IER5L, IFRD1, IFT52, IFT88, IGF2R, IGFBPL1, IGSF3, IKBIP, IL18, IL1RAP, IL6ST, IMMT, IMPA1, IMPACT, ING1, INPP4A,
INPP5F, INPP5K, INSIG1, INSR, INTS1, INTS15, INTS8, IQGAP1, IRAK4, IRF6, IRGQ, IRS2, ITGA2, ITGA3, ITGA6, ITGAV, ITGB1, ITGB4, ITGB6, ITM2B, ITM2C, ITPR2, ITSN1, JAK1, JARID2,
JDP2, JPT1, JRKL, JUN, JUND, JUP, KANK2, KANSL1L, KANSL3, KAT6A, KCNC3, KCNV1, KCTD11, KCTD21, KDELR2, KDM1B, KDM3A, KDM4A, KDM4B, KDM5A, KDM5B, KHDRBS3, KHNYN, KIAA0232, KIAA0319L,
KIAA0513, KIAA0930, KIAA1191, KIAA1217, KIAA1958, KIDINS220, KIF1B, KIF21A, KIF3A, KIF5B, KIFAP3, KLC1, KLC3, KLF10, KLF13, KLF6, KLHL12, KLHL24, KLHL28, KLHL7, KLK10, KLK6, KNL1, KPNA4, KRABD5,
KRT15, KRT17, KRT18, KRT19, KRT20, KRT8, KTN1, L1CAM, LACC1, LACTB, LAGE3, LAMA4, LAMC1, LAMC2, LAMP1, LAMP2, LARGE1, LARP1B, LATS2, LCMT2, LDLR, LDLRAP1, LFNG, LGALS3, LGMN,
LGR4, LIMA1, LIPH, LLGL2, LMBR1, LMNA, LMNB2, LMO4, LMTK2, LOC112694756, LONP1, LOXL2, LPCAT2, LPCAT3, LPIN1, LPIN2, LRATD1, LRBA, LRCH4, LRP11, LRP6, LRPAP1, LRRC10B, LRRC23, LRRC57,
LRRFIP1, LRRK1, LSM14B, LSR, LTA4H, LTBP1, LUZP1, LY6G6F, LYPD3, LYST, MACF1, MAFA, MAGI3, MAN1A1, MAN1A2, MAN1B1, MAN2A1, MAN2B2, MANBA, MAOB, MAP1LC3B, MAP2K1, MAP3K14, MAP3K9, MAP4,
MAP4K4, MAP6, MAPK8IP3, MAPRE2, MARCHF2, MARCHF3, MARCKSL1, MARF1, MBOAT2, MBTPS1, MCL1, MCOLN1, MCRIP1, MCU, MED29, MEF2C, MEGF6, MEGF9, METAP1, METAP2, METRN, METRNL, METTL14, METTL25B, METTL27,
MFGE8, MFHAS1, MFSD11, MFSD12, MFSD6, MGA, MGAT4A, MGAT4B, MGST3, MIA3, MIB1, MICA, MICAL1, MICU1, MICU2, MID2, MIDN, MIMS2, MINDY2, MINPP1, MISP, MKNK1, MKNK2, MKRN1, MLF1,
MLLT3, MMAB, MMP1, MMP14, MMP15, MMP17, MMP24OS, MOB3A, MOCS2, MORC4, MOSPD1, MPG, MPHOSPH9, MPND, MRFAP1, MROH1, MRPS6, MRTFA, MSRB2, MSX2, MTFR1L, MTHFR, MTM1, MTMR3, MUC13,
MVP, MXD1, MXD4, MXRA7, MYBL1, MYCBP2, MYCL, MYH14, MYH9, MYL12A, MYL12B, MYL6, MYO1D, MYO1E, MYO5A, MYO6, MYO9B, MYOF, MYORG, NAB2, NAGA, NAGK, NANOS1, NATD1, NBEAL1,
NBPF1, NBPF3, NBR1, NCBP2, NCOA3, NCOA4, NDEL1, NDFIP1, NDRG1, NDST2, NEBL, NEDD9, NEK1, NEK9, NEO1, NES, NETO2, NEURL1B, NFAT5, NFE2L1, NFYA, NHERF1, NHLRC1, NIBAN2, NIN,
NINL, NKD1, NLRP1, NMNAT3, NMT2, NOS1AP, NOTCH1, NPC1, NPC2, NPHP3, NPHP4, NPNT, NPPC, NPTN, NPTX2, NQO1, NRBP1, NRGN, NRIP3, NT5DC1, NT5DC3, NUDT18, NUDT4, NUDT7, NXF1,
NXN, OAT, OAZ1, OAZ2, OCEL1, ODF2, OGA, OGDH, OLFML2A, OPHN1, OPN3, OPTN, ORAI3, ORC4, ORMDL2, ORMDL3, OS9, OSBPL10, OSBPL1A, OSBPL8, OSTF1, OTUD1, OTUD5, P2RX4, P3H1,
P4HA1, P4HA2, PABPC1, PACS1, PACSIN2, PADI2, PAG1, PAIP2B, PALLD, PANK3, PAPSS1, PAQR7, PARP11, PARVA, PATJ, PBRM1, PBX3, PBXIP1, PCBP2, PCCB, PCDH1, PCDHB16, PCK2, PCLO, PCM1,
PCMTD1, PCNX1, PCNX3, PCNX4, PCSK5, PCTP, PCYOX1, PCYOX1L, PDCD4, PDCD6IP, PDE3B, PDE4DIP, PDE6D, PDIA4, PDLIM7, PEA15, PEAK1, PEDS1, PELI1, PEPD, PERP, PEX39, PGM2L1, PGM3, PHACTR2,
PHF20, PHF20L1, PHGDH, PHLDA2, PHLPP1, PHLPP2, PHTF1, PHYH, PHYKPL, PI3, PI4K2A, PIAS3, PICALM, PIEZO1, PIGH, PIGQ, PIGX, PIK3C2A, PIK3C2B, PIK3R1, PIK3R3, PIM2, PINK1, PIP4K2A, PIP4K2C,
PIP5K1C, PITRM1, PJA2, PKD1, PKIB, PKM, PLA2G15, PLA2R1, PLAGL1, PLBD2, PLCD1, PLCD3, PLD3, PLEC, PLEKHA5, PLEKHB1, PLEKHF2, PLEKHG1, PLEKHG3, PLOD2, PLPP1, PLPP6, PLPPR2, PLXNA1, PLXNA2,
PLXNA3, PLXNB2, PMEPA1, PNMA1, PNPLA2, PNPLA8, PNRC1, PODXL, POF1B, POLE4, POLGARF, POLH, POLR2A, POLR2L, POLR3GL, POTEF, PPARGC1A, PPDPF, PPFIA1, PPFIBP1, PPIA, PPIC, PPL, PPM1H, PPM1L,
PPP1R10, PPP1R13B, PPP1R14C, PPP1R15A, PPP1R2, PPP1R21, PPP2R3A, PPP2R5B, PPP3CA, PPP3CB, PRAF2, PRDM2, PRDX1, PREPL, PRKAR2A, PRKAR2B, PRKCA, PRKCSH, PRKD2, PRMT2, PRNP, PROC, PRRC2B, PSD3, PSEN1,
PSEN2, PSIP1, PSKH1, PTEN, PTER, PTGES2, PTGR1, PTMA, PTMS, PTPN1, PTPN12, PTPN13, PTPN6, PTPRA, PTPRG, PTPRJ, PTPRK, PTTG1IP, PYGB, QSOX1, RAB11FIP3, RAB11FIP4, RAB21, RAB33B, RAB3B,
RAB4B, RAB5B, RABGAP1, RABGAP1L, RABIF, RALGAPA1, RALGAPA2, RALGAPB, RALGPS1, RANBP9, RAP1A, RAP2A, RAP2B, RAPGEF2, RAPH1, RASSF10, RB1CC1, RCAN3, RCBTB1, RCOR1, RECQL, REEP6, REPS1, REPS2, RETREG3,
RETSAT, REXO2, RFESD, RHBDD2, RHBDF1, RHBDF2, RHOB, RHOBTB2, RHOC, RHOF, RHOV, RIC1, RIMKLA, RIOK3, RIPK1, RMND5A, RNASEH2A, RNASEH2C, RND3, RNF10, RNF103, RNF123, RNF128, RNF141, RNF146,
RNF187, RNF20, RNF216, RNF227, RNF24, RNF43, RNPEP, ROBO1, ROCK1, ROGDI, ROPN1L, RPAP3, RPL36AL, RPN2, RPS6KA2, RRAGA, RRAGC, RRAS, RRAS2, RRM2B, RSPH3, RTF1, RTL10, RTL8C, RTN2,
RTN3, RTN4, RTN4R, RUNX1, RUSF1, RYBP, S100A10, S100A11, S100A14, S100A6, SACS, SAMD4A, SAMD5, SAMTOR, SARAF, SAV1, SAYSD1, SBNO1, SC5D, SCAMP4, SCAND1, SCARB2, SCD, SCGB1D1, SCGB3A2,
SCIN, SCOC, SCPEP1, SCYL2, SDCBP, SDHA, SEC14L1, SEC14L2, SEC16A, SEC22B, SEC24D, SEC31A, SEC63, SECISBP2, SECISBP2L, SEL1L3, SELENBP1, SEMA3C, SEMA4F, SEMA5A, SEMA6C, SENP8, SEPTIN10, SERINC1, SERINC2,
SERINC5, SERPINB1, SERPINB2, SERPINB9, SERPINE2, SERPINI1, SERTAD1, SERTAD2, SESN2, SESN3, SFTPA2, SGK1, SGK3, SGMS1, SGMS2, SGPP1, SGSM3, SGTB, SH3BGRL3, SH3BP4, SH3BP5, SH3PXD2B, SHOC2, SHTN1, SIDT2,
SIK2, SIPA1L2, SIPA1L3, SIRAL1, SIRT1, SIRT2, SKAP2, SKI, SKIL, SKP1, SLC12A4, SLC12A6, SLC16A1, SLC16A13, SLC16A2, SLC16A3, SLC16A4, SLC1A4, SLC20A1, SLC22A23, SLC25A1, SLC25A23, SLC25A30, SLC25A4, SLC26A6,
SLC27A1, SLC2A13, SLC2A8, SLC30A1, SLC30A4, SLC30A9, SLC35A5, SLC35E4, SLC35F5, SLC38A1, SLC38A10, SLC38A12, SLC38A2, SLC40A1, SLC41A2, SLC44A1, SLC48A1, SLC49A4, SLC4A8, SLC5A3, SLC66A3, SLC67A1, SLC6A20, SLC6A4, SLC6A8,
SLC7A7, SLC7A8, SLC9A1, SLC9A7, SLF2, SLFN5, SLU7, SLX4, SMAP1, SMARCA5, SMC4, SMC5, SMCHD1, SMG1, SMIM10L1, SMIM14, SMIM24, SMIM29, SMPD1, SMPD3, SNAP23, SNRK, SNTB2, SNX1, SNX14,
SNX19, SNX29, SNX7, SOAT1, SOCS1, SORBS1, SORT1, SOS2, SOWAHB, SOX13, SOX4, SOX9, SP4, SP8, SPAG9, SPATA2L, SPECC1, SPECC1L, SPICE1, SPIN3, SPINT1, SPINT2, SPPL2A, SPPL2B, SPTAN1,
SPTB, SPTLC2, SQLE, SQSTM1, SRD5A1, SRD5A3, SRGAP2, SRRM2, SRXN1, SSB, SSBP3, ST14, STAM2, STAT2, STAT3, STAU1, STIM1, STIM2, STK17A, STK17B, STK24, STK35, STN1, STRADA, STRIP2,
STX12, STX17, STX5, STX7, STXBP1, STXBP3, SUCO, SUMF2, SUN1, SUN2, SURF1, SUSD6, SWAP70, SYAP1, SYNJ2BP, SYNM, SYNPO, SYP, SYTL2, TAC4, TAF10, TAF15, TAF7, TANC1, TANGO2,
TAOK2, TAOK3, TARS3, TAX1BP1, TAX1BP3, TBC1D16, TBC1D2, TBC1D20, TBC1D4, TBC1D7, TBC1D8, TBCB, TBCE, TBCK, TBX3, TCAF1, TCF25, TCFL5, TCP11L1, TDRKH, TECPR2, TECR, TEF, TENT4B, TENT5A,
TEP1, TERF2IP, TES, TESK2, TEX2, TFAP2A, TFAP2C, TGFA, TGFB1, TGFBR1, TGIF1, THAP8, THNSL1, THNSL2, THOC2, TIGAR, TIGD2, TIMP2, TINAGL1, TINF2, TIPARP, TJP1, TJP3, TKFC, TLE4,
TLL2, TLN1, TM7SF2, TMBIM6, TMC6, TMEM116, TMEM127, TMEM131, TMEM131L, TMEM132A, TMEM158, TMEM175, TMEM179B, TMEM181, TMEM184B, TMEM187, TMEM230, TMEM242, TMEM256, TMEM263, TMEM41A, TMEM41B, TMEM45B, TMEM50A, TMEM50B,
TMEM59, TMEM64, TMEM65, TMEM9B, TMOD3, TMSB10, TMX4, TNFAIP1, TNFAIP8, TNFRSF12A, TNIP2, TNRC6C, TOB1, TOM1, TOM1L2, TOMM34, TOP1, TOP2B, TOR1AIP2, TOX2, TP53I3, TP53INP1, TP53INP2, TPCN1, TPI1,
TPM4, TRAFD1, TRAK2, TRAPPC14, TRAPPC9, TRIB1, TRIM24, TRIM28, TRIM33, TRIM36, TRIM37, TRIM4, TRIM58, TRIM62, TRIM66, TRIOBP, TRNP1, TRPM7, TSC22D2, TSG101, TSPAN13, TSPAN3, TSPAN31, TSPAN5, TSPYL1,
TSPYL2, TSPYL4, TSTD1, TTC12, TTC14, TTC19, TTC21B, TTC3, TTC7A, TTL, TTPAL, TTYH3, TUBA1A, TUBB2A, TUBB3, TUBB4B, TUBB6, TUBGCP5, TUFT1, TULP3, TUT7, TWSG1, TXNDC16, TXNIP, TXNRD1,
TXNRD3, UACA, UBC, UBE2A, UBE2B, UBE2D4, UBE2H, UBE4A, UBL3, UBL4A, UBLCP1, UBN1, UBP1, UBQLN2, UBR3, UBR4, UBTD1, UBTD2, UCP2, UEVLD, ULBP2, ULK1, UMAD1, UNC119, UNC119B,
UNC13B, UNC5B, UPF3A, UPP1, UROS, USO1, USP11, USP20, USP25, USP34, USP38, USP4, USP47, USP53, USP8, USP9X, UXS1, VAT1, VCL, VCP, VDAC2, VEZT, VGF, VIL1, VIPAS39,
VKORC1, VMP1, VPS13A, VPS13C, VPS18, VPS26A, VPS33B, VPS39, VPS41, VPS72, VPS8, VRK3, VSIG10, VSIR, VWA5B2, WASHC4, WBP1, WDCP, WDR1, WDR19, WDR26, WDR44, WDR47, WDR5B, WDTC1,
WHAMM, WIPF2, WNK1, WWC1, WWC3, WWTR1, XKRX, XPC, XPR1, XYLT1, YIPF3, YKT6, YPEL1, YPEL3, YPEL5, YWHAH, YWHAZ, ZBED5, ZBED8, ZBTB10, ZBTB37, ZC2HC1A, ZC3H10, ZCCHC12, ZCCHC14,
ZCCHC24, ZDHHC12, ZDHHC17, ZDHHC20, ZER1, ZFAND3, ZFAND4, ZFAND6, ZFP36, ZFP62, ZFYVE1, ZFYVE16, ZIC2, ZIM3, ZKSCAN1, ZKSCAN2, ZKSCAN5, ZMAT3, ZMIZ1, ZMYM5, ZNF10, ZNF160, ZNF18, ZNF197, ZNF28,
ZNF280A, ZNF280C, ZNF322, ZNF33B, ZNF347, ZNF385A, ZNF428, ZNF430, ZNF441, ZNF445, ZNF490, ZNF503, ZNF564, ZNF610, ZNF611, ZNF638, ZNF654, ZNF697, ZNF699, ZNF701, ZNF703, ZNF75A, ZNF761, ZNF766, ZNF799,
ZNF83, ZNF91, ZNF92, ZNG1B, ZNRF2, ZNRF3, ZSWIM4, ZSWIM6, ZSWIM8, ZXDC, ZYG11B, ZZEF1

Down-regulated or lower (1227):
A1CF, AADAT, ABCC2, ABCC9, ABCE1, ABT1, ACBD5, ACSL5, ACY1, ADAT2, ADCY7, ADCY8, ADGRF1, ADGRF4, ADGRG5, ADGRL1, ADH1C, ADISSP, AEN, AFG1L, AGBL5, AGMAT, AGPAT5, AGR2, AGR3,
AIMP1, AIRIM, AK2, AK4, AKAP1, AKAP12, AKR1B10, AKR7A3, AKT1S1, AKT2, ALDH1B1, ALDH3A1, ALG3, ALG5, ALG8, ALKBH3, ALKBH4, ALKBH8, ALPP, ALYREF, AMER1, AMIGO2, AMPD2, ANKRD22, ANKRD40,
ANKRD40CL, ANKS4B, ANO1, ANP32A, ANP32B, ANP32E, AOAH, AP1S1, APH1A, APOL1, APOL6, ARHGAP11A, ARHGDIB, ARHGEF1, ARMC6, ARSL, ART3, ASB13, ASB9, ATAD3A, ATAD3B, ATE1, ATL1, ATOH1, ATP5IF1,
ATP5MC1, ATP5PB, AUP1, AURKA, B3GALT5, B3GNT6, B4GALT2, BANF1, BARX2, BATF2, BCCIP, BCL2L14, BCL3, BCL7A, BDH1, BEND3, BICRAL, BIRC5, BIVM, BLNK, BOLA3, BORA, BRIX1, BST2, BTC,
BTN3A1, BTN3A2, BTNL3, BTNL8, BUB1B, BUD23, BYSL, BZW2, C11orf58, C1orf216, C1QBP, C3orf85, C4BPB, C6orf136, C8orf33, C9orf152, CA12, CA9, CACYBP, CALML4, CAPN15, CARM1, CAV1, CBR3, CBX3,
CC2D2A, CCDC170, CCDC34, CCDC59, CCDC85C, CCDC86, CCL20, CCNA2, CCNB1, CCNI, CCT3, CCT5, CDC123, CDC23, CDC25A, CDC26, CDC42EP1, CDC42EP5, CDCA3, CDCA5, CDCA7, CDH17, CDK2AP1, CDK4, CDKAL1,
CDT1, CDX1, CEACAM5, CEACAM6, CEBPG, CEMIP, CEP20, CFAP97, CFLAR, CFTR, CGAS, CHCHD10, CHCHD4, CHCHD6, CHD3, CHEK2, CHPT1, CIAO2A, CILK1, CIP2A, CISD3, CIZ1, CKAP4, CKMT1A, CLCN4,
CLDN2, CLN3, CLPP, CLRN3, CLUH, CMPK1, CMPK2, CNOT9, COA3, COA7, COIL, COL17A1, COL4A2, COMMD9, COMTD1, COPS3, COPS6, COPS7B, COQ3, COX10, COX20, COXFA4L3, CPSF2, CRACR2B, CRADD,
CRIPTO, CRLS1, CRYBG1, CRYZ, CTDNEP1, CTDSP1, CTNNBL1, CTPS2, CTSE, CTSS, CTTNBP2, CTU1, CUL4A, CUTA, CWC22, CXCL10, CXCL11, CXCL2, CXCL5, CYB561, CYB5D1, CYP2B6, CYP2C18, CYP51A1, DAB2IP,
DARS1, DAXX, DAZAP1, DBNDD2, DCAF15, DCLRE1A, DCPS, DCTD, DCTN6, DCTPP1, DCUN1D5, DDC, DDN, DDX18, DDX39A, DDX46, DDX47, DDX54, DDX56, DEDD, DEF6, DENR, DEPDC1, DEPTOR, DFFB,
DHRS9, DHX33, DHX37, DKC1, DLAT, DMRTA2, DMTN, DNAAF2, DNAAF5, DNAJA3, DNAJB11, DNAJC11, DNAJC22, DNAJC7, DNPEP, DNPH1, DPAGT1, DPH2, DPP7, DPP9, DTX3L, DTYMK, DUS1L, DUS2, DUS3L,
DUSP7, DUT, DVL1, E2F2, E2F3, E2F4, E2F5, E2F8, EBPL, ECHDC1, ECPAS, ECSIT, ECT2, EEF1AKMT2, EEF1AKMT4, EEF1B2, EEF2KMT, EFNA2, EHF, EHMT2, EIF2A, EIF2AK2, EIF2D, EIF2S3, EIF3K,
EIF3M, EIF5AL1, EIF6, ELFN2, ELOVL6, EMC8, EN2, ENTPD5, ENTPD6, ENTREP3, EPHB4, EPN3, EPS8L3, EPSTI1, ERAP1, ERCC8, EREG, ERGIC2, ERI2, ESD, ESPL1, ESRRA, ETV4, ETV7, EXOSC10,
EXOSC4, EXOSC5, EXOSC7, EXOSC8, F12, FABP1, FABP5, FABP6, FAF1, FAH, FAM131B, FAM171A1, FAM204A, FAM216A, FAM47E-STBD1, FAM81A, FANCD2, FANCG, FANCI, FAR2, FARS2, FASTKD2, FBL, FBLIM1, FBRSL1,
FCGBP, FEN1, FERMT1, FIRRM, FJX1, FKBP10, FKBP4, FKBP8, FOXA2, FOXM1, FOXN2, FRAT2, FTSJ1, FUT3, GADD45GIP1, GALC, GALNT5, GANC, GAR1, GART, GBP1, GCNT3, GCSH, GDF15, GDNF,
GEMIN4, GGT6, GINS1, GINS2, GIPC2, GJB1, GJB2, GLIPR1, GNE, GNG4, GNL1, GNPDA1, GOLT1B, GPA33, GPATCH4, GPN1, GPR15LG, GPRC5B, GRAMD1B, GREM1, GRPEL1, GRWD1, GSAP, GTF2H1, GTF2I,
GTF3C6, GTPBP4, GUCY2C, HACL2, HAS3, HAUS7, HAVCR1, HAX1, HDGF, HEPACAM2, HEPH, HERC6, HHLA2, HINT3, HIP1, HIRA, HKDC1, HMGA2, HMGCS2, HNF1A, HNF4G, HNMT, HNRNPC, HNRNPD, HNRNPDL,
HNRNPH3, HNRNPUL1, HOOK2, HOXA11, HROB, HS6ST2, HSD17B11, HSD3B7, HSH2D, HSPA14, HSPA9, HSPBP1, HSPD1, HSPE1, HTR1D, HTRA2, HYPK, IARS1, ICAM3, ICE2, IDH3B, IFI16, IFI35, IFI44, IFI44L,
IFIH1, IFIT1, IFIT3, IFIT5, IFITM1, IFITM3, IFNGR2, IFRD2, IKBKE, IL13RA1, IL15RA, IL17RB, IL17RE, IL20RA, IL27RA, IL2RG, IL33, INO80D, INTS13, INTS14, INTS3, IPO11, IPO4, IPO5, IPO8,
IRAK1, IRF8, IRF9, ISG20, ISOC2, ISY1-RAB43, ITGBL1, ITPA, ITPKA, IYD, JADE2, JTB, KALRN, KAT2A, KBTBD11, KCNE3, KCNH8, KCNN4, KCTD15, KEAP1, KIF22, KIF23, KLF16, KLHL13, KLK6,
KLKB1, KMT5B, KNSTRN, KRR1, KRT23, KRT7, KRTCAP3, L3MBTL2, LAD1, LAMTOR4, LARS1, LARS2, LDHB, LGALS9, LHFPL3, LIN52, LIN9, LMNB1, LMNB2, LONP1, LONRF3, LRFN4, LRIG3, LRP10, LRRC19,
LRRC31, LRRC45, LRRC59, LRRC8D, LSM3, LSM4, LSM5, LSM7, LTAP1, LTBR, LTV1, LURAP1L, LYAR, LYSMD2, MAB21L4, MACC1, MAD2L1, MAGOHB, MAIP1, MALRD1, MANEAL, MANSC1, MAP3K20, MAPK13, MAPK3,
MAZ, MBNL3, MCM10, MCM3, MCM5, MCM7, MCPH1, MCRIP2, MCRS1, MDM2, MECOM, MED12, MED22, MED24, MEST, METAP1D, METAP2, METTL13, METTL21A, METTL5, MFN2, MFSD2A, MGAM2, MGLL, MGST1,
MGST2, MIMS1, MISO1, MIURF, MIX23, MLKL, MLLT6, MLXIPL, MMACHC, MMP25, MMP7, MMS22L, MOB3B, MOK, MON1A, MRGBP, MRM3, MRPL11, MRPL12, MRPL15, MRPL16, MRPL18, MRPL19, MRPL21, MRPL23,
MRPL24, MRPL3, MRPL30, MRPL34, MRPL35, MRPL36, MRPL37, MRPL39, MRPL4, MRPL42, MRPL43, MRPL47, MRPL9, MRPS15, MRPS16, MRPS18B, MRPS2, MRPS24, MRPS34, MRPS35, MRPS5, MRPS7, MRTO4, MSI2, MSL1,
MTA1, MTA2, MTAP, MTBP, MTFP1, MTFR2, MTHFD1, MTHFD1L, MTMR11, MTMR2, MTMR4, MTPAP, MTREX, MTUS1, MTX1, MVB12A, MX1, MX2, MYB, MYBBP1A, MYBL2, MYC, MYG1, MYL6B, MYO15B,
MYO1A, MZT2A, MZT2B, NAA20, NAA25, NAA50, NABP2, NAGPA, NAMPT, NAT10, NAV3, NCAPD3, NCLN, NCOA7, NCR3LG1, NCS1, NDC1, NDST1, NDUFA9, NDUFAB1, NDUFAF4, NDUFB10, NDUFB8, NDUFC1, NDUFS2,
NDUFS3, NDUFS7, NEK3, NEK6, NELFA, NELFCD, NFXL1, NGDN, NGEF, NHP2, NIP7, NIPAL2, NKX6-3, NLE1, NLRC5, NME1, NME4, NME6, NMI, NOB1, NOC2L, NOC3L, NOL10, NOL11, NOL12,
NOLC1, NOP16, NOP2, NOP58, NOSTRIN, NPM3, NPR2, NRARP, NRP1, NSD2, NSMAF, NSUN5, NT5C3B, NT5DC2, NTHL1, NTPCR, NTRK2, NUBPL, NUDT21, NUDT3, NUDT5, NUP205, NUP210, NUP35, NUP37,
NUP62, NUPR1, NUS1, NXT1, OAF, OAS1, OAS2, OAS3, OASL, OLFM4, OR51E1, OTC, OTULINL, P2RX5, PA2G4, PACSIN3, PAICS, PAK1IP1, PALD1, PAM16, PARL, PARP10, PARP14, PARP2, PARP9,
PATL1, PAXBP1, PBK, PBX2, PCGF6, PCK1, PCLAF, PCNP, PDCD2L, PDE3A, PDHX, PDS5A, PDSS1, PDSS2, PEF1, PEMT, PES1, PEX5, PFAS, PFKM, PGAM5, PGAP2, PGGT1B, PHB1, PHB2,
PHF19, PHF5A, PHGR1, PIGB, PIGK, PIGU, PKMYT1, PKN1, PKN3, PLAU, PLBD1, PLCB4, PLD6, PLEK2, PLEKHA4, PLEKHS1, PLIN2, PLK1, PLP2, PLSCR1, PM20D1, PM20D2, PMEPA1, PMP22, PNPT1,
PODXL2, POLD2, POLE2, POLE3, POLR1B, POLR1F, POLR1G, POLR1H, POLR2G, POLR3G, POLR3K, POLRMT, PON2, POU5F1B, PPAN-P2RY11, PPARGC1B, PPFIBP2, PPIF, PPIL1, PPP1R14B, PPP1R1B, PPP1R8, PPP5C, PPRC1, PPT1,
PPT2, PRC1, PRELID1, PRELID3B, PRKACB, PRKAR1B, PRLR, PRMT1, PRMT5, PRR5L, PRTFDC1, PRXL2A, PSMA6, PSMB10, PSMB2, PSMB5, PSMB6, PSMB7, PSMB8, PSMC3, PSMC6, PSMD5, PSMD7, PSME2, PTDSS1,
PTDSS2, PTPRA, PTPRB, PTPRH, PTPRU, PUS1, PUS10, PUS7L, PWWP2B, PXYLP1, PYCR1, QPRT, QRSL1, QSER1, QTRT1, QTRT2, RAB27A, RAB33B, RAB3IL1, RAB5IF, RABL3, RACGAP1, RAD51AP1, RAN, RANBP1,
RAP2C, RASSF1, RBBP9, RBM26, RBM3, RBM39, RBM42, RBM47, RCC1L, RCHY1, RCN1, REG4, REPIN1, RFC3, RFLNA, RIN3, RIOX2, RNF138, RNF157, RNF167, RNF214, RPF2, RPIA, RPL21, RPL29,
RPL7L1, RPL9, RPS10-NUDT3, RPS14, RPS19BP1, RPS27A, RPS6KA4, RPUSD4, RRP12, RRP15, RRP1B, RRP9, RRS1, RSAD2, RTN4IP1, RTP4, RUVBL2, RYR2, SAAL1, SAMD10, SAMD9L, SAPCD2, SASS6, SBNO2, SCMH1,
SDF2L1, SDHD, SEMA3A, SENP1, SENP3, SENP6, SEPHS1, SF3A3, SFXN4, SGK3, SGO1, SH3BP1, SHCBP1, SHH, SHISA5, SHLD2, SINHCAF, SLC10A7, SLC11A2, SLC12A8, SLC16A14, SLC16A9, SLC18B1, SLC19A1, SLC22A3,
SLC25A12, SLC25A13, SLC25A32, SLC25A43, SLC35B1, SLC35B2, SLC35C1, SLC35F2, SLC35G1, SLC38A1, SLC38A4, SLC38A5, SLC39A5, SLC3A1, SLC43A1, SLC44A3, SLC4A2, SLC52A2, SLC5A6, SLC61A1, SLC7A6, SLC9A2, SMAD1, SMAGP, SMARCAL1,
SMARCE1, SMIM13, SMIM15, SMIM31, SMIM44, SMYD5, SNORC, SNRNP40, SNRPA1, SNRPB, SNRPC, SNRPF, SNTB1, SNX13, SOAT2, SOCS2, SORBS3, SORD, SP100, SPAG5, SPCS2, SPHK2, SPON1, SPTBN2, SRC,
SREK1IP1, SRMS, SRP72, SRPK1, SRPRB, SRRM5, SRSF1, SRSF10, SRSF7, SSBP1, SSBP4, SSRP1, ST6GAL1, ST6GALNAC1, STAG2, STAMBPL1, STAP2, STARD10, STC2, STEAP1, STOML2, STX10, STYXL2, SULT1B1, SUPV3L1,
SUV39H1, SVEP1, SYK, SYNCRIP, TACO1, TACR1, TAGLN2, TANGO6, TANK, TBC1D30, TBL1X, TBL1XR1, TCERG1, TCF12, TCF7L1, TCP1, TDP2, TDRD3, TELO2, TESMIN, TFAP4, TFDP1, TFEB, TFR2, TGFBRAP1,
TGIF2, THAP4, THOC7, THRA, THUMPD2, THYN1, TIA1, TIMCC, TIMM10, TIMM13, TIMM23, TIMM44, TIMM9, TIPIN, TLCD3A, TLDC2, TLE5, TMC5, TMEM101, TMEM109, TMEM126A, TMEM126B, TMEM138, TMEM141, TMEM184A,
TMEM223, TMEM238L, TMEM265, TMEM39A, TMEM54, TMEM94, TMEM97, TMEM98, TMPO, TMPRSS4, TMT1A, TMUB1, TMX2, TNFRSF14, TNFSF10, TNPO2, TOMM22, TOMM40, TOMM40L, TOMM6, TOPBP1, TOR3A, TOR4A, TPM2, TPX2,
TRABD, TRABD2A, TRAP1, TRAPPC13, TRIAP1, TRIB3, TRIM14, TRIM16, TRIM7, TRIP10, TRIP13, TRIT1, TRMT13, TRMT2A, TRMT5, TRMT61A, TRMU, TROAP, TRPM2, TSEN2, TSPAN1, TSPAN8, TSPO, TSR1, TSR3,
TSSC4, TTC27, TTC39A, TUBA1B, TWNK, TXLNG, TXNDC15, TXNRD2, TYMS, TYRO3, TYW1, TYW3, U2AF1, U2SURP, UAP1L1, UBA2, UBE2C, UBE2E1, UBE2G2, UBE2L6, UBE2M, UBE2Z, UBL4A, UBQLN4, UBXN8,
UCK2, UFC1, UFSP2, UGT1A6, UGT2A3, UMPS, UNC13D, UNC93A, UQCC1, URB2, UROD, USF2, USH1C, USP13, USP18, USP24, USP25, USP46, UTP14A, UTP15, UTP18, UTP20, UTP25, UTP4, UTRN,
VARS1, VBP1, VEGFB, VPS52, VPS54, VRK1, VSNL1, WDR12, WDR18, WDR4, WDR43, WDR46, WDR74, WDR76, WIZ, WSB2, XAF1, XBP1, XPO4, XPOT, XRCC4, XYLB, YARS2, ZBED3, ZBTB2,
ZBTB38, ZC3H7B, ZC3HC1, ZCCHC10, ZFP64, ZFP91, ZHX1, ZHX2, ZIC5, ZMYND19, ZMYND8, ZNF219, ZNF239, ZNF32, ZNF358, ZNF367, ZNF37A, ZNF384, ZNF395, ZNF444, ZNF507, ZNF584, ZNF598, ZNF689, ZNF710,
ZNF787, ZP3
